# Cap1 OE mouse GSE46600 sample 257

Organism: Mus musculus
Source: Enrichr library Gene Perturbations from GEO
Set type: genes differentially expressed after knockdown, knockout, mutation or overexpression of the named gene
Resource: http://www.ncbi.nlm.nih.gov/geo/

Up-regulated or higher (316):
5330406M23Rik, 5830435N17Rik, 5830469G19Rik, 9630010G10Rik, A130064L14RIK, A130071D04Rik, A430102J17Rik, A630023P12Rik, Acap1, Acp5, Acsl5, Actn4, Adcy7, Ahcy, Ahsp, AI506816, Alad, Alox5ap, Anapc5, Ankrd13a, Anp32b, Appl2, Aqp1, Arf1, Arhgap45,
Arid1a, Asns, Atp10d, Atp5f1b, Atp5mc3, Atp5pf, Atp6v0c, BC023969, BC094435, Birc5, Blvrb, Bsg, C130015C19, C230085N15Rik, C77673, Ca1, Ca2, Cacybp, Calr, Ccnb1ip1, Ccnl1, Ccnl2, Cd24a, Cd3e, Cd48,
Cd7, Cdc20, Cdc6, Cdca8, Cdk1, Cdk5rap1, Ciao2a, Cks2, Cldn13, Clk1, Cox5a, Cox6b2, Cst3, Ctse, Ctsg, Cxcr4, Cyc1, D230044B12Rik, Ddit4, Ddx17, Ddx39b, Ddx5, Dek, Dennd2d, Dgka,
Dnajc7, Dusp1, Dut, Dynll1, Dynlt1a, E330020D12Rik, Eef1a1, Eif1, Eif2s1, Eif4a2, Eif5a, Elane, Eno1b, Erdr1x, Erh, Ermap, Ezh2, F13a1, Fam117a, Fh1, Fos, Fth1, Ftl1, Fus, Gapdh,
Gas5, Gbp8, Glrx5, Gm10221, Gm11847, Gm12481, Gm16374, Gm19313, GM19420, Gm19816, GM20120, Gm2897, Gm3373, Gm5643, Gm5805, Gm6402, GM6453, Gm6788, Gm8225, Gnb1, Gnb2, Gng10, Gnl3, Gpx1, Gramd1a,
Gsta4, Gstm5, Gstp1, Gzma, H2az1, H3f3b, H60a, Hax1, Hba-a2, Hbb-b1, Hebp1, Hemgn, Hmbs, Hmgb1, Hmgb3, Hmgn1, Hmgn2-ps1, Hnrnpa1, Hnrnpa2b1, Hnrnpdl, Hnrnph1, Hnrnpll, Hpf1, Hsp90aa1, Hsp90b1,
Hspa5, Hspd1, Hspe1, Hsph1, Ifi203, Ifi211, Ifitm1, Ifitm2, Igh-VJ558, Ighm, Igk-V1, Igkc, Igkv6-23, Igkv8-30, Iglc2, Iglc3, Iglv1, Ikbke, Ikzf2, Inpp4b, Itgb2, Ivns1abp, Jchain, Klf1, Klra16,
Kpna2, Laptm4a, Lck, Lgals1, Lgals3, Lgals9, LOC100047604, LOC100505027, LOC433053, Ly6a, Lyz1, Lyz2, Macroh2a1, Mcm5, Mcm6, Mcm7, Mcpt8, Metap2, Mki67, Mndal, Mogs, Morf4l2, Mpo, Mrfap1, Mrpl18,
Mtm1, Neat1, Nfkbiz, Nop56, Nptn, Nxf1, Oaz1, Oaz1-ps, Odc1, Ogt, Pabpc4, Pacsin2, Pank4, Pcna, Pfn1, Phf10, Plac8, Plgrkt, Pnn, Ppia, Ppid, Ppm1g, Ppp1ca, Prdx2, Prim1,
Prpf8, Cap1, Prtn3, Ptma, Rabggtb, Ranbp1, Rbl2, Rbm39, Rbmxl1, Rexo2, Rhag, Rhd, Rpl10a, Rpl17-ps10, Rpl17-ps9, Rpl31-ps17, Rpl41, Rplp0, Rps14, Rps17, Rps28, Rps6-ps4, Rrm2, Rsrp1, S100a10,
S100a4, S100a8, S100a9, Scpep1, Serpina3g, Sfr1, Sgk1, Sirt7, Slbp, Slc25a5, Slc44a2, Smc5, Snhg1, Snord47, Snrpa1, Snrpb, Snrpd2, Snx3, Srsf1, Srsf2, Srsf5, Srsf6, Srsf7, Ssrp1, Stard10,
Stmn1, Stx16, Sulf2, Supt16, Tbc1d10c, Tbk1, Tceal9, Tcp1, Tcra, Tfdp1, Timm17a, Tipin, Tlr1, Tma7, Tmem87a, Tmsb10, Tmsb4x, Tnip1, Tpt1, Trgv1, Txn1, Txnip, Tyrobp, U2af1, Ubac1,
Ubb-ps, Ubc, Ube2c, Ubp1, Uqcrc1, Vcp, Vdac2, Vim, Wdr46, Wtap, Xlr4c, Xpnpep1, Ybx3, Ywhae, Zfas1, Zfp207

Down-regulated or lower (284):
1200015M12Rik, 2700079J08Rik, 3930401B19Rik, A130040M12Rik, Actn1, Actr3, AI314760, AI467606, Akr1b1, Akr1c12, Akr1c13, Apobec3, Apoe, Arf6, Arl6ip5, Arpc3, Arpc5, Atp5f1e, Atp5mj, Atp6v1d, Aurkaip1, AY036118, B230214O09Rik, B4galnt1, Bach2,
Btg1, Btg2, Btla, C1qtnf12, Calm1, Calm2, Capza1, Capza2, Ccl5, Ccm2, Ccnd2, Ccr7, Cd2, Cd3d, Cd44, Cd52, Cd53, Cd69, Cd74, Cd79b, Cdipt, Cdk17, Cnih1, Cnn2, Coro1a,
Cox6a1, Cox7a2l, Crbn, Cstf2t, Ctss, Cyba, Cytip, D17H6S56E-5, Dad1, Dapl1, Dazap2, Dctn6, Ddx3x, Dnajc15, Dock11, Dtx3l, E430024C06RIK, Eef1b2, Eef1d, Eef2, Efhd2, Eif2s2, Eif3e, Eif3f, Eif3k,
Exosc9, Fam3c, Fau, Fcmr, Fkbp3, Foxn3, Gimap3, Gimap4, Gimap6, Gimap9, Gm10268, Gm10269, Gm10335, Gm11346, Gm12191, Gm12508, Gm13363, Gm13430, Gm15708, Gm16409, Gm6756, Gm8369, Gmfg, Gnai2, Gpi1,
Gpr18, Gpr183, H2-Aa, H2-K1, H2-Q7, H2-T22, H2-T23, H2ac23, H2bc4, Hars1, Hcst, Higd2a, Hint1, Hmgb2, Hnrnpul1, Hopx, Hvcn1, Ifi209, Ifi213, Ifi27l2a, Ifi47, Ifit1bl1, Imp3, Il7r, Itga6,
Itm2a, Itm2b, Jpt1, Kbtbd11, Kcnn4, Khdrbs1, Klhl9, Klk8, Lamp1, Laptm5, Lbr, Lef1, Leprotl1, Limd2, LOC100044627, LOC100503055, LOC100503721, LOC100504949, Ltb, Ly6c1, Ly6d, Ly6e, Mdh1, Mettl23, Mff,
Mrpl30, Ms4a1, Ms4a4b, Ms4a4c, Ms4a6b, Msn, Myh9, Myl12b, Naca, Ndufa3, Ndufv3, Ngdn, Nherf1, Nme1, Nme2, Noazfp, Nop10, Nop53, Npc2, Nsa2, Nt5c, Id3, P2ry10, Paip2, Pcbp2,
Pde3b, Pdk1, Pfdn5, Pfdn6, Pink1, Pnp, Pnp2, Pnrc1, Polr1c, Polr2k, Ppm1h, Prdx3, Psmb4, Psmb6, Ptpn18, Ptprcap, Qdpr, Rabac1, Retreg1, Rp9, Rpgrip1, Rpl11, Rpl14, Rpl17, Rpl18,
Rpl19, Rpl21, Rpl22, Rpl22l1, Rpl24, Rpl27, Rpl32, Rpl35, Rpl35a, Rpl36al, Rpl36a, Rpl37a, Rpl6, Rpl8, Rpl9, Rplp2, Rps10, Rps13, Rps15, Rps15a, Rps19, Rps20, Rps21, Rps23, Rps24, Rps25,
Rps27a, Rps27rt, Rps3, Rps6-ps2, Rps7, Rps8, Rps9, Rpsa, Rtp4, Rtraf, S100a11, Saraf, Selenop, Selenow, Sell, Sf3b6, Sh3bgrl3, Skp1, Slfn2, Smc4, Smim8, Snhg6, Snrpe, Snrpf, Sp3,
Srp14, Srp54a, St8sia6, Stk17b, Stk26, Suclg2, Sun2, Tcf7, Tdp2, Tgtp1, Thy1, Tmbim6, Tmem14c, Tmem50a, Tmem71, Tomm20, Lcp1, Tprg1l, Trav12n-2, Trgv3, Trim30a, Tspan13, Ttc27, Tuba1a, Uqcrb,
Uqcrh, Usp38, Usp39, Vamp8, Wdr82, Xist, Ywhaz, Zfp871

Study: GSE46600
